CPC012 MCF7 6H-vorinostat-10.0
Homo sapiens, Enrichr library LINCS L1000 Chem Pert

Set type: genes differentially expressed after treatment with a drug or compound
Resource: https://clue.io/

Up-regulated or higher (129):
ABRAXAS2 ACOT9 ALAS1 ALDH1B1 AMDHD2 ANGPTL2 ANKRA2 APAF1 APBB2 APIP APOE ARFIP2 ARHGAP28 ARHGAP6 ARL4C ATAD2 ATP6V0A2 ATP6V1D AURKA BAX BEST2 BIRC2 BNIP3 C10orf95 C1orf35
C1QA C1QB C2CD2L CA12 CA5BP1 CACNA1F CASQ2 CCDC144A CCKBR CCL19 CCL8 CCNA1 CCNA2 CCT6A CD164 CD2BP2 CD3E CD8B CDKN2A CELSR3 CEP68 CEP85 CFH CLU CNPPD1
COL18A1 COL1A1 COPS7B CPN2 CPNE6 CREBL2 CREG1 CRH CRISP1 CTBP2 CXCL3 DAPK1 DBH DDX52 DHRS12 DICER1 DMAC2 DMTN DNAH3 DNASE1L3 DR1 DST DUSP1 DUSP22 ENSA
EPB41L1 EPCAM EPHA3 EPS8L1 ESRRA FCGR2C FKBP3 FOSL2 GADD45A GHR GNAI3 GOLGA1 GRK6 GRN GTF2H3 HERC6 IGFBP1 ISOC1 ITGB3 KAT2B KCNF1 KIF18A LIG3 MAP3K4 MCOLN1
MIA2 NEU2 NFIB NOP14-AS1 NPM1 NPM3 NR2F6 NRG1 PAGR1 PLS1 PPIG PPP6R1 PROS1 PRY PTK2B PTPRC RASA1 SLC17A7 SLC25A5 SNHG20 STUM TAF7L TAF9B TBC1D1 TCP11L1
TEDC2 WASHC3 WWC2 ZC3H7B

Down-regulated or lower (117):
AASDHPPT, ACTR2, ADAM12, ADD3, ADM, AFF1, AGK, AKAP13, ALDOC, ALX3, ARAP2, ARHGAP25, ARHGAP33, ARHGEF12, ARID4B, ASF1A, ASGR1, ASMT, ATP2A3, ATP2C1, ATP9A, B3GALT1, B3GNT1, B4GALT1, B4GALT7,
CADM4, CASP1, CASP3, CCHCR1, CCNT2, CD3G, CD4, CHD3, CISD1, CLIC3, CMKLR1, COA1, CROCC, CSPG5, CTNND1, CTRL, DAXX, DBP, DDX3X, DICER1, DMAC2L, DMP1, DNAH17, DNAI2, DNAJC4,
DNM2, DOCK6, DPH5, DSP, DTX3, EIF4A1, EIF5A, ELK4, EPHA3, ERAP1, EYA2, FBXO11, FDFT1, FERMT2, FGFR2, FHL2, GNG11, GNPAT, GNPDA1, GPR161, H3C8, HBB, HFE, HIF1AN, HLA-DMA,
HLA-DRA, HLF, HMG20B, HNRNPDL, IFNA2, JMJD6, KBTBD2, KCND3, KCNK5, LINC01565, LOC100170939, LPGAT1, METRN, METTL4, MNAT1, MOG, NOC2L, NOSIP, NRP1, NUSAP1, OPLAH, OXA1L, P2RY13, PCM1, PDE4DIP,
PRDX6, PREPL, PRR15L, PUM2, RAB3GAP1, RAC2, RFX5, RPAP1, SMNDC1, TMCO1, TRAPPC6A, TSPAN3, TSPAN6, TUBB6, USP14, YRDC, ZNF148
